Gene set: merbromin-7398
Species: Homo sapiens
Database: Harmonizome dataset CMAP Signatures of Differentially Expressed Genes for Small Molecules
Set type: small molecule perturbation
Association: gene-small molecule associations by differential expression of gene following small molecule perturbation
Measurement: gene expression by microarray

Increased expression (100):
- ABCB9 (ATP binding cassette subfamily B member 9)
- ABCC3 (ATP binding cassette subfamily C member 3)
- ACAP1 (ArfGAP with coiled-coil, ankyrin repeat and PH domains 1)
- AMT (aminomethyltransferase)
- AP1M2 (adaptor related protein complex 1 subunit mu 2)
- APOL6 (apolipoprotein L6)
- ARHGEF10L (Rho guanine nucleotide exchange factor 10 like)
- ATP10A (ATPase phospholipid transporting 10A (putative))
- ATP6V1G2 (ATPase H+ transporting V1 subunit G2)
- CCNJ (cyclin J)
- CDKAL1 (CDKAL1 threonylcarbamoyladenosine tRNA methylthiotransferase)
- CLDN11 (claudin 11)
- CLN8 (CLN8 transmembrane ER and ERGIC protein)
- CNGB3 (cyclic nucleotide gated channel subunit beta 3)
- CNIH3 (cornichon family AMPA receptor auxiliary protein 3)
- COL9A2 (collagen type IX alpha 2 chain)
- DDX60 (DExD/H-box helicase 60)
- DHODH (dihydroorotate dehydrogenase (quinone))
- E2F1 (E2F transcription factor 1)
- EDA (ectodysplasin A)
- EDN1 (endothelin 1)
- EMP1 (epithelial membrane protein 1)
- ENPEP (glutamyl aminopeptidase)
- ERCC5 (ERCC excision repair 5, endonuclease)
- EXOG (exo/endonuclease G)
- FAM186A (family with sequence similarity 186 member A)
- FBXW7 (F-box and WD repeat domain containing 7)
- FH (fumarate hydratase)
- GIPC2 (GIPC PDZ domain containing family member 2)
- GLP1R (glucagon like peptide 1 receptor)
- HBB (hemoglobin subunit beta)
- HLCS (holocarboxylase synthetase)
- HSDL2 (hydroxysteroid dehydrogenase like 2)
- IDS (iduronate 2-sulfatase)
- IL11 (interleukin 11)
- IRS2 (insulin receptor substrate 2)
- KAZN (kazrin, periplakin interacting protein)
- KCNJ5 (potassium inwardly rectifying channel subfamily J member 5)
- KDM4B (lysine demethylase 4B)
- KLF13 (KLF transcription factor 13)
- KLHL22 (kelch like family member 22)
- KRT6B (keratin 6B)
- LMTK1 (lemur tail kinase 1)
- LRCH4 (leucine rich repeats and calponin homology domain containing 4)
- LRFN3 (leucine rich repeat and fibronectin type III domain containing 3)
- MAP2K5 (mitogen-activated protein kinase kinase 5)
- MC1R (melanocortin 1 receptor)
- ME3 (malic enzyme 3)
- MICALL2 (MICAL like 2)
- MTSS2 (MTSS I-BAR domain containing 2)
- MTUS1 (microtubule associated scaffold protein 1)
- NBL1 (NBL1, DAN family BMP antagonist)
- NCAPH2 (non-SMC condensin II complex subunit H2)
- NPAS2 (neuronal PAS domain protein 2)
- NPEPL1 (aminopeptidase like 1)
- OASL (2'-5'-oligoadenylate synthetase like)
- OSBPL2 (oxysterol binding protein like 2)
- PAX2 (paired box 2)
- PCYT2 (phosphate cytidylyltransferase 2, ethanolamine)
- PDE8B (phosphodiesterase 8B)
- PDZK1 (PDZ domain containing 1)
- PER1 (period circadian regulator 1)
- PHLDB1 (pleckstrin homology like domain family B member 1)
- PIDD1 (p53-induced death domain protein 1)
- PIGO (phosphatidylinositol glycan anchor biosynthesis class O)
- PMCH (pro-melanin concentrating hormone)
- POMT2 (protein O-mannosyltransferase 2)
- PRSS53 (serine protease 53)
- PTGIR (prostaglandin I2 receptor)
- RAB26 (RAB26, member RAS oncogene family)
- RECK (reversion inducing cysteine rich protein with kazal motifs)
- RER1 (retention in endoplasmic reticulum sorting receptor 1)
- RUNX1 (RUNX family transcription factor 1)
- S100A11 (S100 calcium binding protein A11)
- S1PR1 (sphingosine-1-phosphate receptor 1)
- SAA4 (serum amyloid A4, constitutive)
- SEMA6D (semaphorin 6D)
- SHISAL1 (shisa like 1)
- SIGLEC8 (sialic acid binding Ig like lectin 8)
- SIX1 (SIX homeobox 1)
- SLC35F6 (solute carrier family 35 member F6)
- SLC6A20 (solute carrier family 6 member 20)
- SMG7 (SMG7 nonsense mediated mRNA decay factor)
- SOX21 (SRY-box transcription factor 21)
- SOX4 (SRY-box transcription factor 4)
- SPTLC2 (serine palmitoyltransferase long chain base subunit 2)
- ST3GAL2 (ST3 beta-galactoside alpha-2,3-sialyltransferase 2)
- STX6 (syntaxin 6)
- TBCD (tubulin folding cofactor D)
- TCL6 (T cell leukemia/lymphoma 6)
- TSNAXIP1 (translin associated factor X interacting protein 1)
- TSPAN9 (tetraspanin 9)
- TTC12 (tetratricopeptide repeat domain 12)
- UBE3B (ubiquitin protein ligase E3B)
- UBOX5 (U-box domain containing 5)
- UNC93B1 (unc-93B1 regulator of TLR signaling)
- ZER1 (zyg-11 related cell cycle regulator)
- ZFP36L1 (ZFP36 like 1 zinc finger CCCH-type)
- ZKSCAN5 (zinc finger with KRAB and SCAN domains 5)
- ZNF141 (zinc finger protein 141)

Decreased expression (99):
- ZNF669 (zinc finger protein 669)
- IPPK (inositol-pentakisphosphate 2-kinase)
- CPEB1 (cytoplasmic polyadenylation element binding protein 1)
- CEP83 (centrosomal protein 83)
- SETD6 (SET domain containing 6, protein lysine methyltransferase)
- ARHGEF26 (Rho guanine nucleotide exchange factor 26)
- ANKZF1 (ankyrin repeat and zinc finger peptidyl tRNA hydrolase 1)
- EPHB6 (EPH receptor B6)
- CHRNB1 (cholinergic receptor nicotinic beta 1 subunit)
- RCAN3 (regulator of calcineurin 3)
- ELP6 (elongator acetyltransferase complex subunit 6)
- PAQR4 (progestin and adipoQ receptor family member 4)
- CBX4 (chromobox 4)
- DCAF17 (DDB1 and CUL4 associated factor 17)
- BCKDHA (branched chain keto acid dehydrogenase E1 subunit alpha)
- ALG12 (ALG12 alpha-1,6-mannosyltransferase)
- DHX35 (DEAH-box helicase 35)
- VGF (VGF nerve growth factor inducible)
- TMEM8B (transmembrane protein 8B)
- SNTA1 (syntrophin alpha 1)
- CASZ1 (castor zinc finger 1)
- MED15 (mediator complex subunit 15)
- GTF2I (general transcription factor IIi)
- OR7E47P (olfactory receptor family 7 subfamily E member 47 pseudogene)
- ITPKC (inositol-trisphosphate 3-kinase C)
- RIGI (RNA sensor RIG-I)
- ZBTB48 (zinc finger and BTB domain containing 48)
- NOL12 (nucleolar protein 12)
- OLFML3 (olfactomedin like 3)
- MBTPS2 (membrane bound transcription factor peptidase, site 2)
- IGSF3 (immunoglobulin superfamily member 3)
- BCAS3 (BCAS3 microtubule associated cell migration factor)
- ZMAT5 (zinc finger matrin-type 5)
- ASPSCR1 (ASPSCR1 tether for SLC2A4, UBX domain containing)
- MOB3B (MOB kinase activator 3B)
- SERTAD3 (SERTA domain containing 3)
- SPEG (striated muscle enriched protein kinase)
- RIN1 (Ras and Rab interactor 1)
- MFSD11 (major facilitator superfamily domain containing 11)
- MAN2C1 (mannosidase alpha class 2C member 1)
- CBX8 (chromobox 8)
- LTBP2 (latent transforming growth factor beta binding protein 2)
- LRRC37A3 (leucine rich repeat containing 37 member A3)
- CUL9 (cullin 9)
- MCC (MCC regulator of Wnt signaling pathway)
- CHM (CHM Rab escort protein)
- KHDRBS2 (KH RNA binding domain containing, signal transduction associated 2)
- OPA3 (outer mitochondrial membrane lipid metabolism regulator OPA3)
- SUZ12P1 (SUZ12 pseudogene 1)
- CCT6B (chaperonin containing TCP1 subunit 6B)
- IREB2 (iron responsive element binding protein 2)
- TRIM25 (tripartite motif containing 25)
- EPHA4 (EPH receptor A4)
- TSPAN15 (tetraspanin 15)
- LPAR6 (lysophosphatidic acid receptor 6)
- ZNF10 (zinc finger protein 10)
- ADGRG2 (adhesion G protein-coupled receptor G2)
- ERN2 (endoplasmic reticulum to nucleus signaling 2)
- CPAP (centrosome assembly and centriole elongation protein)
- MITF (melanocyte inducing transcription factor)
- PLEKHJ1 (pleckstrin homology domain containing J1)
- ZNF254 (zinc finger protein 254)
- SPTLC3 (serine palmitoyltransferase long chain base subunit 3)
- DNM1 (dynamin 1)
- H2AC17 (H2A clustered histone 17)
- TRMT1L (tRNA methyltransferase 1L)
- PRR3 (proline rich 3)
- CNNM4 (cyclin and CBS domain divalent metal cation transport mediator 4)
- TSC22D4 (TSC22 domain family member 4)
- STAG3L4 (STAG3 cohesin complex component like 4 (pseudogene))
- ZNF408 (zinc finger protein 408)
- ACTR3B (actin related protein 3B)
- TMEM53 (transmembrane protein 53)
- HSD17B2 (hydroxysteroid 17-beta dehydrogenase 2)
- ABI3BP (ABI family member 3 binding protein)
- LINS1 (lines homolog 1)
- EYA3 (EYA transcriptional coactivator and phosphatase 3)
- SYTL2 (synaptotagmin like 2)
- SECISBP2 (SECIS binding protein 2)
- KCTD20 (potassium channel tetramerization domain containing 20)
- NECTIN2 (nectin cell adhesion molecule 2)
- PMS2P2 (PMS1 homolog 2, mismatch repair system component pseudogene 2)
- IFI44L (interferon induced protein 44 like)
- ITGA2 (integrin subunit alpha 2)
- SCG5 (secretogranin V)
- RASA2 (RAS p21 protein activator 2)
- DBR1 (debranching RNA lariats 1)
- ELP3 (elongator acetyltransferase complex subunit 3)
- YOD1 (YOD1 deubiquitinase)
- SLC43A1 (solute carrier family 43 member 1)
- MAGEA6 (MAGE family member A6)
- NDRG4 (NDRG family member 4)
- CFAP69 (cilia and flagella associated protein 69)
- IFI6 (interferon alpha inducible protein 6)
- PCDHGB5 (protocadherin gamma subfamily B, 5)
- LMO7 (LIM domain 7)
- CCNO (cyclin O)
- HOOK1 (hook microtubule tethering protein 1)
- TXLNG (taxilin gamma)
